CPC006 HCC515 6H-sildenafil citrate-160.0
Homo sapiens, Enrichr library LINCS L1000 Chem Pert

Set type: genes differentially expressed after treatment with a drug or compound
Resource: https://clue.io/

Up-regulated or higher (17):
- SPR (sepiapterin reductase)
- OSBPL7 (oxysterol binding protein like 7)
- SLC11A2 (solute carrier family 11 member 2)
- KCND3 (potassium voltage-gated channel subfamily D member 3)
- ARIH1 (ariadne RBR E3 ubiquitin protein ligase 1)
- INO80B (INO80 complex subunit B)
- IL6ST (interleukin 6 cytokine family signal transducer)
- NR0B2 (nuclear receptor subfamily 0 group B member 2)
- CHAC1 (ChaC glutathione specific gamma-glutamylcyclotransferase 1)
- TJAP1 (tight junction associated protein 1)
- NR0B1 (nuclear receptor subfamily 0 group B member 1)
- HUS1 (HUS1 checkpoint clamp component)
- CYP51A1 (cytochrome P450 family 51 subfamily A member 1)
- OGT (O-linked N-acetylglucosamine (GlcNAc) transferase)
- LMX1B (LIM homeobox transcription factor 1 beta)
- COPZ2 (coat protein complex I subunit zeta 2)
- ATP1B1 (ATPase Na+/K+ transporting subunit beta 1)

Down-regulated or lower (21):
ACSBG1, AMDHD2, APEH, IGFBP1, ZNF862, CACNB1, GP2, REX1BD, ARHGAP25, AAK1, ATP5MJ, CPS1-IT1, C6orf62, AK2, ATP2A3, BBIP1, CLN5, EHD1, CYLD, EIF4B, ESR1
